# tobramycin pseudomonas aeruginosa gpl84 gds3251 chdir

Organism: Homo sapiens
Source: Enrichr library Drug Perturbations from GEO 2014
Set type: genes differentially expressed after treatment with a drug or compound
Resource: http://www.ncbi.nlm.nih.gov/geo/

Up-regulated or higher (39):
- PHZF2
- FNTA (farnesyltransferase, CAAX box, subunit alpha)
- PA3309
- PCHC
- PA4220
- PA4141
- PA4352
- PTA
- PHZS
- PA4463
- RFAD
- RPST
- CCPR
- PA1414
- CCOP2
- PA5232
- BKDB
- PCHG
- PHHA
- PA0284
- LIUA
- LIUB
- LIUR
- GLNA
- ARCA
- PCHB
- PCHD
- MRPL36 (mitochondrial ribosomal protein L36)
- PA3931
- PA4222
- PA4611
- RPSG
- BKDA2
- ARCB
- PA4218
- PA2501
- PA4577
- PA4739
- PA5475

Down-regulated or lower (60):
- --CONTROL
- AHPC
- ALGP
- AMRZ
- ASPA (aspartoacylase)
- AZU1 (azurocidin 1)
- CBPD
- EXAC
- FAHA
- FLIC
- FUMC1
- GDHB
- GRPEL1 (GrpE like 1, mitochondrial)
- HIMA
- HPD (4-hydroxyphenylpyruvate dioxygenase)
- HSPD1 (heat shock protein family D (Hsp60) member 1)
- HSPE1 (heat shock protein family E (Hsp10) member 1)
- IBPA
- ISCA
- ISCU (iron-sulfur cluster assembly enzyme)
- LASB
- LDH
- METK
- MVAT
- NFS1 (NFS1 cysteine desulfurase)
- NRDA
- NRDB
- PA0039
- PA0200
- PA0588
- PA0622
- PA0833
- PA0900
- PA1342
- PA2146
- PA2381
- PA2604
- PA2737
- PA2939
- PA3040
- PA3529
- PA3530
- PA3691
- PA3819
- PA3922
- PA4495
- PA5178
- PA5212
- PA5446
- PAE_16SRRNA_S_AT
- PIV
- PQSB
- PRPD
- PVDA
- PVDO
- PVDQ
- RMF
- RPLE
- RPOS
- SODM

Study: GDS3251
